Perturbed factor: Foxo1 (DataSet_11_043)
Species: Mus musculus
Database: KnockTF
Method: differential expression after knockdown or knockout of a transcription factor or cofactor; direction is not given

Most changed genes, in the source's order (500):
Csrp1, Agrn, Gdpd3, Nav1, Reg2, Syvn1, Col4a2, 6430706D22Rik, Nrbp2, Syn1, Avp, Wdr82, Zfhx2, Nup210, Ttc27, Wnk2, Grin2b, 6430411K18Rik, Psmd8, Pnlip, Cckbr, Dlg5, S100a13, Hbb-b2, Setd1b,
Ints1, Reg1, Sgsm1, Zer1, Aldh1a1, Dync1h1, Hcfc1, Rnf44, Reg3a, Atp1b2, Try10, Reln, Cfp, Atxn2, Timm8a1, Ndufb2, Uqcc6, Tmem160, Tst, C1qb, Ahdc1, Cpb1, Dctn1, Abcg4, Fbxo10,
Hapln4, Rhbdl2, Ube2o, Rnf208, Rnpepl1, Glg1, Pigx, Uchl3, Sema4b, Akap8l, Irs2, Try4, Camta2, Nisch, Setd1a, Col16a1, Ttyh3, Fbxo41, Phactr4, Slc6a6, Tmem184b, Spock3, Erdr1x, Gng13, Fam162a,
Aatk, Sema5a, Rgs10, Fstl4, Apoc1, Cherp, Rps27l, Snapc4, Tmem131, Pno1, Gtpbp2, Wasf1, Sox10, Gpc1, Pla2g7, Unc13b, Ramp1, Psmd14, Npr2, Atp13a1, Cox5b, Ubap2, Zyx, Snhg11, Gaa,
Pitpnm2, Mrpl52, Zfhx3, Sec16a, Rps10, Polrmt, Myh10, Hsf1, Rps3, Hr, Cuzd1, 2610524H06Rik, Gp2, Kcnb1, Vamp2, Nlgn2, Meg3, Prelp, Herc2, Gpr17, Tmem205, Mrpl30, Col4a1, Ndufb5, Pkd1,
Camk2b, Aplp2, Wfs1, Trappc2b, Klk1, Apbb2, Rnaseh2c, Rpa3, Lcmt1, Sema4a, D8Ertd738e, Ap1s1, Taf15, Lsm5, Slc9a1, Syn2, Cnpy2, Rgs5, Arhgef18, Dctn3, Grn, Polr2f, Siva1, Iqce, BC031181,
Nsf, Myo9b, Gpn2, Mrps15, 1110065P20Rik, Capn5, Ghitm, Dab2ip, Cc2d1a, Igsf9, Acvr2b, Chst1, Chmp5, Srrm2, Wbp11, Pcbd2, Chrd, Bahcc1, Wipf2, Magoh, Gdf1, Tiam1, Ogdh, Eno2, Hint2,
Grcc10, Rps5, Mast2, Klhl17, Igfbp5, Aph1b, Rgl2, C920006O11Rik, Slc6a9, Med30, Tgfbrap1, Plod3, Tsc2, Dpysl5, Hdac7, Mrps22, Mgrn1, Nphp4, Kcnt1, Mrpl20, Alkbh7, Zmat5, Ndufb4, Rhbdf1, Copa,
Ets2, Akr1b1, Dtymk, Peg3, Atxn1, Man2c1, Sorl1, Igsf3, Scrg1, Acaa2, Pnliprp1, Celsr3, Gstk1, Dusp28, Tulp4, Psmb5, Tesk1, Mrpl54, Gfap, Pacs2, Sorcs3, Sap30, Pts, Prdm2, Spock1,
Sec61b, Rpl18a, Cbr3, Rnd2, Whrn, Tdp1, Rfx2, Commd6, Klf13, Prss2, Rgs9, Cd47, Snrpf, C1qc, Pdcd2, Cacna1h, Slc6a11, Pfkfb4, Oxt, Maged1, Chmp1b, Creld1, Gpr83, Llgl1, Ttc28,
Cul7, Uchl5, Eeig1, Mgat3, Cyp2j9, Hba-a1, Trrap, Gab1, S100a1, Sec11c, Slc32a1, Pi4ka, Luzp2, 2310022B05Rik, Otx1, 2410006H16Rik, Tmem130, Timp4, Hspe1, Sez6, Alg1, Cox7a2l, Sema4f, Dlk1, Rassf5,
Gpr19, Zfp35, Ostf1, Sf3b3, Map4k2, Rapgefl1, Tmem126b, Ltbp4, Med12, Cox6c, Plxnb2, Per2, Schip1, Lrp10, Mecp2, Slc6a17, Dnajc15, Commd3, Lgals3bp, Eps15l1, Chd8, Il6st, Wsb1, Ppp1r10, Smarcd3,
Fh1, Sez6l, Smg6, Actn1, Phax, Aurkaip1, Nme3, Bag3, Mrpl23, Abca3, Arl8a, Itpr1, Trp53bp1, Med31, Sirt7, Psmb3, Atp2a2, Tmem108, Scand1, Flna, Sf3a1, Dtd1, Osbpl6, Zc3h15, Flt1,
Ccdc124, St8sia2, Fcho1, Uap1, Lrfn3, Med21, Ephb1, Dock6, Slc38a6, Pvalb, Megf8, Ctrl, Rgma, Zfp160, Ap2a2, Mt3, Sdhd, Lonrf2, Ube4b, Etfa, Cox7b, Ndfip2, Ncam1, Commd5, Kcnc1,
Zfyve26, Atp6v0e, Sipa1l1, Cetn2, Fbxl17, Zfp579, Morc2a, Peg13, Alk, Gigyf1, Ccdc120, Susd2, Skic2, Usp19, Hdac4, Lsm4, Nrsn2, Rps15, Kat2a, Nxt2, Mib2, Magee1, Cox7a2, Abhd14b, Man2b1,
Ptprt, Stmn3, Imp3, S100b, Eif3k, Lsm3, Anapc13, Zxda, Tceal1, Dpp6, Myadm, Rfx1, 2810001G20Rik, Tomm22, Ern2, Spata7, Ina, Tnrc6c, Noc2l, Cel, Dedd2, Igf2, C2cd3, Bckdhb, Cx3cl1,
Slc25a42, Rpl35, Ndufa7, Uap1l1, Sec24c, Pigyl, Slc39a10, Mrps12, Mrps23, Klhdc10, Spr, Fto, 2310009B15Rik, Ccdc90b, Dennd2a, Ino80b, Ndufs8, Casc3, Kptn, Cgrrf1, Rela, Stmn4, 4933427D14Rik, Dnmt1, Cnnm2,
Ndufa6, Tax1bp1, Rps26, Fntb, Nenf, Blvrb, Tcf25, Psd2, Zfp532, Dag1, Mrpl46, Hmox2, Gsta4, Atp1a1, Ppp6c, Mafg, Ywhag, Dok3, Ulk1, Nupr1, Fcrl2, Atp6v1g1, Sh3pxd2b, 5031439G07Rik, Mrpl16,
Slc2a3, Ndufs4, Polr2h, Fscn1, Laptm5, Rdh14, S100a6, Wbp2, Stk36, Mrps24, Cfdp1, Dpagt1, Nfu1, Hddc2, Lrrc8d, Foxo1, Rbm8a, Sf3b5, Bet1l, Repin1, Sec61g, Tle2, Gtf3c2, Rpl12, Abca2,
Atad3a, Zfp692, Adk, Mark2, Cfap90, Bcas3, Mrpl34, Tm9sf4, Ydjc, Gak, Chd5, Ranbp10, Scap, Sdc3, 1810009A15Rik, Cpne6, Pdcd10, Slit2, Wdr6, Purb, Rnf113a1, S100a16, Drp2, Dusp7, Dclk2
